Set: NR1H4 knockdown 96h A549
Species: Homo sapiens
Database: Enrichr library L1000 Kinase and GPCR Perturbations
Set type: genes differentially expressed after knockdown, knockout, mutation or overexpression of the named gene
Resource: https://clue.io/

Up-regulated or higher (300):
AACS AAK1 ABCA2 ABCD4 ABO ACVR1B ADD2 ADTRP AFP ALDH1L1 AMPD3 ANGPT4 ANKRD26 AP3D1 APOBR ARHGAP25 ASB7 ASIC2 ATG5 AVPR1A B3GALT1 BCKDHA BRSK2 BTRC CADM3
CAPN2 CCDC57 CCNJ CCNP CDC14A CDK10 CDK13 CDK2AP2 CDON CEP162 CFAP70 CFHR2 CGGBP1 CHRM3 CHRNA2 CHRNA6 CIITA CIRSR CISH CNOT4 CNOT6 COQ4 CPLANE2 CRTAC1 CTAG2
CUL9 CYP39A1 CYSLTR2 DCSTAMP DCTN2 DCX DDO DGCR8 DHDDS DLG3 DLGAP4 DLK2 DNAJC13 DNAL4 DOP1A DPYSL4 DRICH1 DYRK1A EDN3 EFNA4 EIF4EBP2 ELSPBP1 EOGT ERAP1 ERP44
ESS2 FBXL18 FBXO21 FMNL1 FOXJ2 FRY FRYL FSTL4 GAREM1 GBX1 GHRHR GLI2 GNRH1 GPATCH2L GPLD1 GPR27 GPR75 GPX5 GRK6 GRM8 GRTP1 GTPBP1 H6PD HCN4 HES2
HIF1AN HOXD11 HRH3 HTR5A IFT38 IFT54 IL25 INHBC IRGQ JPH3 JRK JRKL KBTBD2 KCMF1 KCNQ4 KIAA0753 KIR3DL1 KIR3DS1 KLHL21 KLHL22 KLHL28 KREMEN2 LAIR2 LANCL2 LATS1
LCMT1 LILRB3 LINC00652 LMX1B LOC100130741 LOC100131510 LPAR4 LRRK1 LUZP1 LY6G6D LYZL6 MAGOH2P MAPK4 MATN1 MBD1 MBL1P MKS1 MMP1 MPIG6B MRPL40 MRPL58 MRTFA MTHFSD MTMR3 MTOR
MTRF1 MVK MYH15 MYL9 NADK NCOA1 NDE1 NEK11 NFRKB NLGN4Y NPHP1 NPPA NR6A1 NXF1 NXPE4 NYX OAZ1 OR3A1 P2RY10 P2RY4 PACS1 PAGE4 PARP1 PARP8 PBX2
PCDHGA9 PGLYRP4 PLA2G12A PLA2G4A PLEKHS1 POMT1 POPDC2 POU6F2 PPARD PPP6R1 PPY PRAMEF12 PRDM10 PRKAR1B PRR14L PRRC2C PRY PSG4 PSME3IP1 PTPA PTPRO R3HDM1 RAB40A RASA2 RASSF4
RBM41 RCOR3 REPS1 RGS6 RHBDL1 RIMS2 RNF39 RPL13 RPS17 RPS20 RPS6 RPS6KB1 RREB1 RTL10 RUNX1 RXFP3 RXRG SCN2A SEC24D SEPTIN4 SH2B2 SHC3 SIK2 SLC22A14 SLC22A2
SLC2A11 SLC4A4 SMG6 SNAPC4 SPAG11B SPI1 SPIDR SPIN2A SPINT3 ST8SIA5 STX6 SURF1 SYF2 SYN2 TAAR5 TACR3 TAF1 TAF13 TAF5L TARS2 TBC1D2B TBX1 TBX5 TCF3 TCFL5
THAP7 THOP1 TIAM2 TLK2 TMEM115 TMEM183A TMEM186 TMEM63A TNFRSF10D TNN TOP3A TRAF3IP2 TTC23 TUB TUBB7P TXNRD2 UBE2L3 UCP1 USB1 USP46 USP7 UVRAG VCPIP1 VPS37A VPS54
WASHC4 WBP2 WDR82 WFDC8 WIPI2 WNT3 WNT8B WSCD2 XIAP YY2 ZC3H14 ZIM2 ZMYM4 ZNF221 ZNF292 ZNF322P1 ZNF394 ZNF446 ZNF510 ZNF574 ZNF614 ZNF7 ZNF768 ZNF79 ZXDC

Down-regulated or lower (300):
CYP2R1, GDF10, RETREG2, CD81, PEPD, HMBS, KCNC2, KCNK13, PPIEL, AGFG2, TMEM238L, TTTY2, RPS29, ANKRD7, PRMT5, KNL1, IL22, PRPH, CAT, ZDHHC6, C5orf15, RCAN3, CALU, HS3ST3B1, AHCYL1,
SOX30, LARP4, RRM2, FXYD7, EVX1, DPAGT1, PPP1R2C, BIRC5, BUD31, S100A4, PSENEN, SLC7A7, MAP7D3, ELOA2, THTPA, TNS2, TSPAN4, PPP2CB, COX8A, SLC9A5, CDC23, TRPC4AP, RBM34, F10, CUTC,
SLC9A6, ATP5F1C, NKX2-8, GAPDH, FAU, PFDN1, ANAPC1, AMOT, CUBN, PIWIL2, CDC25B, BIN3, TMEM212, GMPPA, SENP5, BLMH, CPLX2, PXN, SPRR2C, APPL2, SDHB, SLC2A6, MOG, LBX1, PLIN2,
EXOG, BCL2L10, HEATR1, HSD3B1, PTTG1IP, TAS2R9, HAX1, NDUFA2, UTS2, DUS2, LSM4, PLA2G15, SUMO2, LHPP, GPR25, TIAL1, TEX28, MYB, NIN, IL2, PRPS1L1, SH2D3A, ZNF484, FASLG, SUZ12,
H3-4, MAP3K9, GK2, FLJ13224, ABCC2, PDCD2, HNRNPUL2, RND1, FBXL15, ALX4, PARD3, RPL30, PRDM16, TM4SF20, SMPD2, ENTPD2, ST8SIA2, EIF2B1, FAM216A, CLIP1, GDF15, CYLC2, NCOA3, GLUD2, MYEF2,
PAK6, PCIF1, CLN8, GJA9, CNOT9, H2BC14, SIGIRR, TXNRD1, DDX39A, ATP5MC3, PURG, FGB, XRCC1, ARF3, SERINC3, MRPL12, CD248, SNX6, SSR3, PCDHA2, PGK2, PCDHA3, HSPG2, DST, MRPS18A,
FGG, OBSCN, SLC39A6, HCRTR1, KPNA2, HMGB3P1, CIAPIN1, PAOX, ADCY10, SP140, XCR1, TSKS, SLC35C1, MRE11, MAPRE2, SLCO2B1, DARS2, GABPB1-IT1, APOF, KHDRBS3, MIA2, PCDHA5, HTR1D, DOCK5, OXA1L,
MUL1, DGKE, PCF11, SLC9A7, RTEL1, LRRC20, CRYGC, RNASEH2A, BAIAP2L2, PSMG2, CDC20, HAUS5, H2BC11, PPIB, KHK, EIF4G2, EML3, WDR11, SLC6A6, GPR135, TEX261, CSNK2B, PSMD2, HPRT1, CERS2,
EFL1, NT5M, OR10C1, SLC6A15, ABRAXAS2, BTN1A1, CLUL1, GOSR2, PRNP, ASXL1, PXMP2, GTPBP10, CNTN2, RIF1, OGG1, DNAJC22, UBL4A, MLEC, SVEP1, SRC, APBB1, HMGCR, IRS1, PIK3C2G, H4C13,
AKR1B10, COL19A1, KLK15, B3GALT5, DRG1, NOP56, TPT1, NDC1, PMM2, RTCB, PTPN12, PKP3, DDX54, CBX1, PPY2P, FBXO24, MTMR6, ABCB8, MYCNOS, HNRNPA3P1, DYNC1LI1, EIF2B2, SEPTIN2, ELAC2, PRELID3B,
INSL6, SELENOF, VENTXP1, PLEKHH3, CACNG5, CYP2A7P1, PRSS3, GFRA2, NIPSNAP1, RASAL2, THRAP3, FBXO2, CLASP2, PPAN, EGF, SPINT2, METTL2B, NOC4L, ITGB1, HKDC1, ANXA4, NEUROG3, YBX3, R3HCC1, SLCO5A1,
FTSJ1, ATP5F1B, ADAM17, BOLA1, PNLIPRP2, LIPC, MTPAP, PWP1, BHLHE40, S1PR1, TMCO1, GLRA1, RAD9A, FRG1, ABCG5, PSMB5, NDST1, SP3P, HAND1, PYGO1, FANCC, BCL9, UBR7, CWF19L1, ZNF492
